CPC006 SW620 6H-BRD-K73261812-10.0
Homo sapiens, Enrichr library LINCS L1000 Chem Pert

Set type: genes differentially expressed after treatment with a drug or compound
Resource: https://clue.io/

Up-regulated or higher (14):
ABCB6, APMAP, ATP11A, B9D2, CALD1, CCND2, EPOR, KCNN4, OR10J1, PPP1R14B, PPP2R5D, QKI, RAB3GAP2, RPAIN

Down-regulated or lower (13):
- KCNK5 (potassium two pore domain channel subfamily K member 5)
- IGHM (immunoglobulin heavy constant mu)
- HSPH1 (heat shock protein family H (Hsp110) member 1)
- TLE1 (TLE family member 1, transcriptional corepressor)
- BUB1 (BUB1 mitotic checkpoint serine/threonine kinase)
- CSGALNACT2 (chondroitin sulfate N-acetylgalactosaminyltransferase 2)
- CPOX (coproporphyrinogen oxidase)
- CAPNS1 (calpain small subunit 1)
- MELK (maternal embryonic leucine zipper kinase)
- LAGE3 (L antigen family member 3)
- NALF2 (NALCN channel auxiliary factor 2)
- BAD (BCL2 associated agonist of cell death)
- KLHL21 (kelch like family member 21)
